Set: sertaconazole-6128
Species: Homo sapiens
Database: Harmonizome dataset CMAP Signatures of Differentially Expressed Genes for Small Molecules
Set type: small molecule perturbation
Association: gene-small molecule associations by differential expression of gene following small molecule perturbation
Measurement: gene expression by microarray

Increased expression (100):
ADARB1, AGAP2, APBA2, ARHGAP44, ATP13A2, AURKA, BCL3, CARF, CASP5, CCDC57, CCND1, CD160, CD59, CDK10, CES3, CNMD, CNNM2, CNNM4, COL11A2, COL18A1, CRTC1, CYP2D6, DDR1, DNMT3A, DPEP2,
EEF2KMT, ELAC2, ENTPD7, FSTL3, GABRA2, GPD1, GPM6B, GUCY1B2, H2BC11, HABP4, HCFC1, HLA-DRB6, HPCAL4, HR, IGHG1, IL16, ING4, IRS4, IZUMO4, KCNJ2, KDM4B, KHSRP, LINC03124, LMF1, LOC647070,
LPAR1, MAGEA6, MAPRE3, MLLT10, NUDT18, NXPH4, OXCT2, PARP3, PER3, PGGHG, PLAC1, PLIN2, PLPP3, PML, PNMA3, PRKCE, PTGDS, RET, RFC1, RFX2, RPS6KA4, RUNX1T1, SAMD14, SH3GLB2, SHC3,
SHFL, SLC1A3, SLC22A5, SLC26A4, SLC48A1, SLC5A2, SNW1, SOX4, SRPK3, SSTR5, STON1, SWAP70, TCF4, TERT, TFPI, TGFB1I1, THTPA, TPMT, TRPM1, UBR2, VAV2, WIZ, WTAP, WWC1, ZNF93

Decreased expression (96):
- MAP3K7CL (MAP3K7 C-terminal like)
- PKD1L1-AS1 (PKD1L1 antisense RNA 1)
- TWSG1 (twisted gastrulation BMP signaling modulator 1)
- INF2 (inverted formin 2)
- CBX4 (chromobox 4)
- H4C1 (H4 clustered histone 1)
- ARG1 (arginase 1)
- H3C10 (H3 clustered histone 10)
- CPTP (ceramide-1-phosphate transfer protein)
- GP6 (glycoprotein VI platelet)
- IL12RB1 (interleukin 12 receptor subunit beta 1)
- SGCE (sarcoglycan epsilon)
- RAB33A (RAB33A, member RAS oncogene family)
- ODAD2 (outer dynein arm docking complex subunit 2)
- CEP170B (centrosomal protein 170B)
- FGGY (FGGY carbohydrate kinase domain containing)
- OMG (oligodendrocyte myelin glycoprotein)
- TTLL1 (TTL family tubulin polyglutamylase complex subunit L1)
- SPATA1 (spermatogenesis associated 1)
- LOXL3 (lysyl oxidase like 3)
- HCAR3 (hydroxycarboxylic acid receptor 3)
- ABHD17B (abhydrolase domain containing 17B, depalmitoylase)
- DCAF17 (DDB1 and CUL4 associated factor 17)
- AVPI1 (arginine vasopressin induced 1)
- ARL15 (ARF like GTPase 15)
- GSDMD (gasdermin D)
- LNPEP (leucyl and cystinyl aminopeptidase)
- LTC4S (leukotriene C4 synthase)
- LOC157562
- ZIC3 (Zic family zinc finger 3)
- TRAF1 (TNF receptor associated factor 1)
- HNRNPA3P1 (heterogeneous nuclear ribonucleoprotein A3 pseudogene 1)
- GTF2A1 (general transcription factor IIA subunit 1)
- NOD2 (nucleotide binding oligomerization domain containing 2)
- GABRB2 (gamma-aminobutyric acid type A receptor subunit beta2)
- GDPD3 (glycerophosphodiester phosphodiesterase domain containing 3)
- DNMBP (dynamin binding protein)
- CHRNA5 (cholinergic receptor nicotinic alpha 5 subunit)
- MBTPS2 (membrane bound transcription factor peptidase, site 2)
- PYGB (glycogen phosphorylase B)
- PRF1 (perforin 1)
- MPDU1 (mannose-P-dolichol utilization defect 1)
- NT5E (5'-nucleotidase ecto)
- TGFBR1 (transforming growth factor beta receptor 1)
- LYRM9 (LYR motif containing 9)
- IFNAR1 (interferon alpha and beta receptor subunit 1)
- CHM (CHM Rab escort protein)
- CAPN5 (calpain 5)
- CLCF1 (cardiotrophin like cytokine factor 1)
- MOCS3 (molybdenum cofactor synthesis 3)
- EYA3 (EYA transcriptional coactivator and phosphatase 3)
- MNX1 (motor neuron and pancreas homeobox 1)
- STEEP1 (STING1 ER exit protein 1)
- PGGT1B (protein geranylgeranyltransferase type I subunit beta)
- CELP (carboxyl ester lipase pseudogene)
- APOBEC3C (apolipoprotein B mRNA editing enzyme catalytic subunit 3C)
- TCTN2 (tectonic family member 2)
- DHRS3 (dehydrogenase/reductase 3)
- POLM (DNA polymerase mu)
- RASAL1 (RAS protein activator like 1)
- ZBTB38 (zinc finger and BTB domain containing 38)
- MBOAT2 (membrane bound glycerophospholipid O-acyltransferase 2)
- FMOD (fibromodulin)
- MAK (male germ cell associated kinase)
- IGLV1-44 (immunoglobulin lambda variable 1-44)
- RAB11B (RAB11B, member RAS oncogene family)
- PDE12 (phosphodiesterase 12)
- DEPDC5 (DEP domain containing 5, GATOR1 subcomplex subunit)
- NDE1 (nudE neurodevelopment protein 1)
- IRF2BP1 (interferon regulatory factor 2 binding protein 1)
- GID4 (GID complex subunit 4 homolog)
- MDM4 (MDM4 regulator of p53)
- OR7E156P (olfactory receptor family 7 subfamily E member 156 pseudogene)
- POM121L2 (POM121 transmembrane nucleoporin like 2)
- LOC390998
- MAGEH1 (MAGE family member H1)
- CRMP1 (collapsin response mediator protein 1)
- LILRB4 (leukocyte immunoglobulin like receptor B4)
- H2BC15 (H2B clustered histone 15)
- MMRN2 (multimerin 2)
- UPK3A (uroplakin 3A)
- RNF19A (ring finger protein 19A, RBR E3 ubiquitin protein ligase)
- CD320 (CD320 molecule)
- ZNF493 (zinc finger protein 493)
- MTHFS (methenyltetrahydrofolate synthetase)
- IFIT2 (interferon induced protein with tetratricopeptide repeats 2)
- MXD3 (MAX dimerization protein 3)
- LOC730101 (uncharacterized LOC730101)
- MTMR12 (myotubularin related protein 12)
- DNAL4 (dynein axonemal light chain 4)
- DUSP4 (dual specificity phosphatase 4)
- JHY (junctional cadherin complex regulator)
- BPHL (biphenyl hydrolase like)
- HYAL3 (hyaluronidase 3)
- ITIH2 (inter-alpha-trypsin inhibitor heavy chain 2)
- RNPEPL1 (arginyl aminopeptidase like 1)
